MCF7 TUBASTATIN A HCL 1ΜM 24H
Homo sapiens, Enrichr library Sciplex Drug Perturbation Signatures 2025

Set type: genes differentially expressed after treatment with a drug or compound
Resource: https://jaspar.elixir.no/

Up-regulated or higher (500):
ABCA12, ABHD2, ACAD10, ACBD6, ACSL3, ACTG1, ACTR2, ADGRG6, AGR2, AHNAK, AKAP1, ALG13, ANK3, ANKRD28, ANXA2, AP1B1, AP1G1, APBB2, ARB2A, ARFGEF2, ARFGEF3, ARHGAP5, ARHGDIA, ARHGEF3, ARL15,
ARL6IP1, ARSG, ATIC, ATP2B1, ATP2B4, ATP8A2, ATRX, AUTS2, B4GALT1, BAZ1B, BCAS1, BCAS3, BDP1, BICD2, BLTP3B, BMERB1, BMP7, BRCA2, BRI3BP, BTBD1, C1QTNF6, CA12, CALM1, CANX, CAPZA1,
CAPZA2, CAV1, CBX5, CCDC14, CCDC6, CCND1, CCNE2, CCT3, CCT7, CDC42BPA, CDK12, CDPF1, CDV3, CELSR2, CENPF, CENPO, CEP164, CEP192, CEP350, CERS6, CHD1, CHD9, CISD2, CLDN3, CLINT1,
CLSTN1, CLU, CNNM2, CNOT4, COBLL1, COL12A1, COL4A5, COP1, COX8A, CPT1A, CSDE1, CST3, CTNNA1, CTNND2, CTSD, CTSH, CXXC5, CYP20A1, DBI, DDHD1, DDX23, DDX6, DEK, DENND1A, DENND4A,
DHTKD1, DIAPH2, DICER1, DLC1, DLG5, DNAJC13, DNAJC7, DNMBP, DOCK5, DOP1B, DSG2, DSPP, DST, DSTN, ECPAS, EEA1, EEF1A1, EEF1B2, EEF2, EEIG1, EGR3, EHBP1, EIF2AK1, EIF4B, EIF4EBP2,
EIF4G1, EIF4G3, EMP2, EPS8, ERBB3, ERBB4, ERC2, ERGIC3, ESCO1, EXOC4, FAM107B, FAM13B, FAM168A, FAM222B, FBXO11, FHIT, FLNA, FNBP4, FOXP1, FRAS1, FRS2, FTH1, FTL, FUCA2, FYCO1,
FZR1, G3BP1, GANAB, GAPDH, GART, GGH, GINS1, GIPC1, GLG1, GMPS, GNAI2, GNAS, GNB1, GNPDA1, GNPNAT1, GNS, GOLGB1, GPRC5A, GREB1, GTF2IRD1, GTF3A, GUSB, H1-10, H2AZ2, H3-3B,
HACD2, HACD3, HDGF, HDGFL3, HEATR6, HIF1A, HIPK2, HIPK3, HMCN1, HNRNPR, HNRNPU, HRNR, HS2ST1, HSP90AB1, HSP90B1, HSPA4, HSPB1, HUWE1, IDH2, IFT43, IGFBP5, IMMP2L, IMPDH1, IP6K1, IQSEC1,
IRS1, ITM2B, JAK2, JUP, KCTD20, KDELR1, KIAA1191, KIF1B, KLF6, KPNA6, KRT19, LAMP2, LAPTM4A, LARP4B, LDAH, LITAF, LMF1, LNPEP, LONRF2, LPGAT1, LRP10, LRPAP1, MACC1, MAP4, MARVELD2,
MAVS, MAZ, MCFD2, MDH2, MDK, MDM2, MIB1, MIDEAS, MIGA1, MIMS2, MKI67, MLXIP, MORF4L2, MOSMO, MPP2, MPP3, MREG, MRPL13, MTUS1, MUC16, MYADM, MYBBP1A, MYH10, MYH9, MYO1E,
MZT2B, NAA25, NAV2, NFIB, NIBAN2, NLN, NPLOC4, NPM1, NSMAF, NUBPL, NUCKS1, NUFIP2, OSBPL10, OSBPL8, PABPC1, PAIP2, PAPSS1, PARD6B, PARN, PARP4, PATJ, PAWR, PBX1, PCMT1, PDE4D,
PDIA6, PDPK1, PER2, PERP, PFDN5, PHACTR2, PHC3, PHTF1, PIP5K1A, PLEC, PLEKHH1, PLP2, POGZ, POLR1A, POTEF, PPIA, PPIB, PPL, PPP1R12A, PPP3CB, PROC, PRPF38B, PRRC2C, PSEN1, PSMB7,
PTEN, PTK2, PTMA, PTPRE, PTPRS, PUM3, QKI, QRICH1, RAB31, RACK1, RAD23A, RALGPS2, RBM15, RBM47, RBMX, REEP3, RESF1, REST, RHOD, RHPN2, RMND1, RNF103-CHMP3, RNF149, RNF19A, RNF4,
RO60, ROCK2, RPL10A, RPL11, RPL12, RPL13A, RPL15, RPL18, RPL23, RPL23A, RPL26, RPL27A, RPL3, RPL30, RPL31, RPL32, RPL35A, RPL37, RPL37A, RPL38, RPL6, RPL7A, RPL8, RPLP0, RPLP1,
RPS11, RPS12, RPS14, RPS15, RPS16, RPS17, RPS18, RPS2, RPS20, RPS23, RPS24, RPS25, RPS27A, RPS28, RPS29, RPS3, RPS4X, RPS6, RPS7, RPS8, RPS9, RPSA, RRP1B, RSBN1L, RSF1,
S100A14, SAMD12, SDC4, SDK1, SEC23IP, SEC61A1, SEC63, SEPTIN6, SERINC3, SERPINA3, SETD3, SF3B1, SFPQ, SFTPA2, SHISA9, SIN3A, SINHCAF, SKAP2, SKP1, SLC12A2, SLC25A24, SLC25A3, SLC25A5, SLC38A1, SLC39A11,
SLC39A6, SLC9A7, SLC9A8, SMARCC1, SMC4, SMG1, SMIM14, SMURF2, SNRPB, SNX29, SNX6, SON, SPAG9, SPG11, SQLE, SSR1, STMP1, STX16, SUPT20H, SURF4, TAGLN2, TBK1, TCERG1, TENM3, TFDP2,
TFF3, TGOLN2, TJP1, TMBIM6, TMED10, TMEM123, TMEM127, TMEM64, TMEM65, TMSB10, TMSB4X, TNFRSF11B, TNFRSF21, TOGARAM1, TOP1, TOP2A, TOP2B, TOR1AIP2, TPI1, TPM1, TPM3, TPM4, TPR, TPT1, TRIO,
TRIR, TTC3, TUBB, TUBGCP2, TUSC3, TXLNA, TXNRD1, TYK2, UBA52, UBE2D2, UBE2E2, UBE2I, UBL3, UBL4A, UBR5, UGDH, UHMK1, UPF2, USP1, USP14, USP32, USP34, UTP20, VAMP8, VAV3,
VCL, VEPH1, VGLL4, VPS36, VSIG10, WAC, WDHD1, WWC3, WWP2, WWTR1, XBP1, XRCC5, YTHDF1, YWHAB, YWHAZ, ZDHHC20, ZFAND6, ZHX2, ZMYND11, ZMYND8, ZNF217, ZNF43, ZNF609, ZNF618, ZNF652

Down-regulated or lower (499):
SDHA, HNRNPD, ARID4A, GOLGA2, STIL, BCAS4, ZMYM2, RMND5B, ATXN2, NSD1, LRSAM1, SNRPD2, SNX1, RAD51B, AKAP13, SCD, KRT18, DCAF7, FNBP1, HIVEP3, ALMS1, NDUFAF6, TAF2, CACNA1D, KDM2A,
KLHL20, SPTSSB, ARHGEF11, LGALS3, ZNF718, SREBF2, RPL35, EPHA6, NAALADL2, ZNRF3, WARS1, PCED1B, PUM1, COG5, SSBP2, ZNF431, PGM3, PARP14, DDX42, LARGE1, DHX32, KMT2C, OPA3, TNRC6C, APPBP2,
NUP155, ADCY1, ALCAM, HECTD1, LIN9, ZC3H14, GAPVD1, ADAMTS19, PCLO, SETDB1, FUT8, ANKRD52, DIP2C, SPIRE1, NCOA3, TEAD1, CREBBP, PBX3, MARF1, RAB7A, CDR2, ANAPC5, TALDO1, IFI27, EDF1,
PTGES2, TAOK1, NUP98, PACS1, TMEM150C, NFX1, GATA3, FAM174B, GPR137C, NFAT5, PCDH7, HELZ2, SLMAP, DMXL2, PDXK, DNM2, ZNF148, TET2, AHCYL2, UGCG, PTPN1, TSC22D1, GRB2, STK24, EIF3H,
ATXN1, ODF2, DCPH1, CLIC4, SNRPA, PSMC6, DIPK2A, TUBA1B, SENP5, POC1B, MLPH, RABEP1, MIS18BP1, LGALS3BP, SAMD4A, CHLSN, LTBP1, PAAF1, PPP2R5C, NOL11, AP4S1, CUX1, DYNC1H1, VPS72, LASP1,
IFI6, CENPK, ANO10, FBP1, ATP6V1G1, FTO, MAD1L1, CSNK2A2, ATP8B1, FUS, RBM28, TNRC18, NRG3, TACC3, DIDO1, RBPMS, DNAJC1, STRN3, MALRD1, SKA2, MACROH2A1, CYRIB, SRPK2, RAB28, MAPKAP1,
ANKRD50, VAPB, HOOK2, IGF1R, JAK1, NAP1L4, FBXO21, SULF2, PPP4R3B, SSBP3, ADCY6, PPP1R13L, KLHDC4, EP400, TMCC1, MAP3K3, RMDN3, DCAF1, PTCD3, TMEM165, DIP2A, TAF4, PARD3, FARS2, LRBA,
NMD3, PIP4K2B, TMOD3, TLK1, NUP62, RBM4, STRBP, ZBTB10, SYT10, DGKH, TMEM87B, EVL, UBC, SLC38A2, SLC25A36, MECP2, PRMT2, JARID2, SPATS2, TCF7L1, SEMA3C, RUVBL2, MYH14, MNAT1, SLC7A5,
DGKZ, LCORL, ETFA, WWOX, ISG15, RAB10, PPDPF, COPE, EIF2AK2, NEMF, RPRD2, PCGF6, ARHGAP35, ORAI2, ZBTB4, ENO1, STAT1, EEF1D, KCNJ3, PTGES3, GIGYF2, SLC9A2, DDX17, LPCAT1, NFATC2IP,
CAPZB, ATXN7L1, PDS5A, TRIM27, CELSR1, CCAR1, LLGL2, NLK, VCP, ZC3H18, DENND5B, SYTL2, NSMCE2, CAB39, WDR62, BCAT2, SPNS1, CBX4, TMED8, DTNBP1, STAG2, TMEM44, KRT8, LARP1B, MED27,
CPLANE1, WNK1, URB1, CUL5, ELAPOR1, NT5C2, THSD4, CTTN, FOXK1, LRCH1, BRWD1, RUNX1, PFKL, FXYD3, ATP5MJ, SPATA7, CADPS2, LGALS12, KAZN, DENND1B, MAP3K20, TAF15, THBS1, AUP1, PCSK6,
CADM1, HNRNPH3, SACK1H, NDUFA13, CDK13, MSI2, TAOK3, GALNT10, NAP1L1, PTRH2, SVIL, PLOD2, MMAB, UBTF, SLF2, DOCK1, VTI1A, EEF1A2, ADAR, TMTC2, CCSER1, PRKRIP1, RANBP10, FAF1, TAF1,
INO80E, PNISR, ZNFX1, NPNT, MTA3, RCOR1, MACROD2, KAT6B, ABL1, FAM120B, LMNA, ATP2A2, DDX10, GRHL2, GNGT1, ZNF785, BPTF, GSPT1, PTPN3, ILF3, FGF13, BRIP1, GNAQ, CYBA, AQR,
MON2, PPM1H, RPAP2, LMBR1, SMC1A, PRR11, LRCH3, CMC2, CPSF1, KDM3B, MYO9A, PIK3C2A, PCNT, GREB1L, KPNB1, HPCAL1, SMURF1, PLEKHA7, MRPS25, SCYL1, HSP90AA1, PIEZO1, CCNI, EIF3D, THOC5,
PRKCE, GSE1, TASOR2, SLC24A3, UVRAG, NRCAM, POLR2A, DCAF10, ABCC5, AGAP1, USP37, GMDS, KMT2E, REPS1, KCMF1, STC2, KIF13A, TAPBP, ATP6AP1, ANKRD11, PRKCA, TRPM7, MYOF, TLN2, ACBD3,
PLXDC2, HS6ST3, PIGU, ACACA, CUL3, PPA2, ARID1A, TMEM178B, CUL4A, PIP4K2A, PLD3, PANK2, MAN1A2, VKORC1L1, SUSD1, RC3H1, TNKS2, IL17RA, SIAH2, XRCC6, DCDC2, RCAN2, MRTFB, PDE8A, EML4,
SND1, UBE2G1, PHIP, UNC45A, EPHB4, IPO9, PRPF3, ANKIB1, CDC42BPB, SLC6A4, TBCD, TUBD1, SRRM2, RASSF8, TUG1, BCL9L, ZNF236, ADD1, UBAP2, DNM1L, CDK8, ERC1, CMIP, OLA1, CALCR,
ARID2, DHDDS, FARP2, PPM1D, WASHC5, P4HA1, BOD1L1, ERN1, PICALM, CSE1L, ADCY9, KDM6A, TBC1D5, MANBA, CD59, SAPCD2, TMEM117, SMYD3, SF1, NHERF1, TMC4, SIPA1L1, FZD6, NCOA2, STXBP5,
FGF12, TOM1L2, PCBP3, IFITM3, GET3, ROCK1, NOTCH3, LMNB1, MEIS2, PPP1CA, HECTD4, FA2H, ABCF2, PTPRG, TBL1XR1, RXRA, STARD13, ZNF566, TRPS1, CHD8, SMIM44, GLCCI1, DPYD, NRP1, SETD5,
ESYT1, RAPH1, TMEM245, PWWP2A, CBX1, TRIM37, WDR73, URI1, OGFR, USP43, LAPTM4B, GLB1, GCN1, ESR1, DNAJB6, AGO3, KIF21A, MCU, CKAP5, PRRC2B, RNF150, RNF13, INO80, NCOR1
